Organism: Rattus norvegicus
Source: Enrichr library TG GATES 2020
Set type: genes differentially expressed in rat or human cells and tissues after a compound
Resource: https://toxico.nibiohn.go.jp/english/

Genes (112):
- Abcg8 (ATP binding cassette subfamily G member 8)
- Abhd1 (abhydrolase domain containing 1)
- Abhd2 (abhydrolase domain containing 2, acylglycerol lipase)
- Acaa2 (acetyl-CoA acyltransferase 2)
- Acat1 (acetyl-CoA acetyltransferase 1)
- Acot1 (acyl-CoA thioesterase 1)
- Acot2 (acyl-CoA thioesterase 2)
- Acot3 (acyl-CoA thioesterase 3)
- Acot4 (acyl-CoA thioesterase 4)
- Adh7 (alcohol dehydrogenase 7 (class IV), mu or sigma polypeptide)
- Adora2b (adenosine A2B receptor)
- Afg1l (AFG1 like ATPase)
- Aig1 (androgen-induced 1)
- Akr1c3l1 (aldo-keto reductase family 1 member C3-like 1)
- Alcam (activated leukocyte cell adhesion molecule)
- Aldh1a1 (aldehyde dehydrogenase 1 family, member A1)
- Aldh1a7 (aldehyde dehydrogenase family 1, subfamily A7)
- Anxa7 (annexin A7)
- Asl (argininosuccinate lyase)
- Atosa (atos homolog A)
- Atp5if1 (ATP synthase inhibitory factor subunit 1)
- Bcl2l1 (Bcl2-like 1)
- Ca3 (carbonic anhydrase 3)
- Cidea (cell death-inducing DFFA-like effector a)
- Coq10a (coenzyme Q10A)
- Cpt2 (carnitine palmitoyltransferase 2)
- Crat (carnitine O-acetyltransferase)
- Cxcl12 (C-X-C motif chemokine ligand 12)
- Cyfip2 (cytoplasmic FMR1 interacting protein 2)
- Cyp26a1 (cytochrome P450, family 26, subfamily a, polypeptide 1)
- Cyp2j4 (cytochrome P450, family 2, subfamily j, polypeptide 4)
- Cyp2t1 (cytochrome P450, family 2, subfamily t, polypeptide 1)
- Cyp4a1 (cytochrome P450, family 4, subfamily a, polypeptide 1)
- Cyp4a3 (cytochrome P450, family 4, subfamily a, polypeptide 3)
- Cyp4a8 (cytochrome P450, family 4, subfamily a, polypeptide 8)
- Cyp8b1 (cytochrome P450 family 8 subfamily B member 1)
- Cyth3 (cytohesin 3)
- Decr1 (2,4-dienoyl-CoA reductase 1)
- Decr2 (2,4-dienoyl-CoA reductase 2)
- Ech1 (enoyl-CoA hydratase 1)
- Eci1 (enoyl-CoA delta isomerase 1)
- Ehhadh (enoyl-CoA hydratase and 3-hydroxyacyl CoA dehydrogenase)
- Extl1 (exostosin-like glycosyltransferase 1)
- Fgf1 (fibroblast growth factor 1)
- Gpt2 (glutamic--pyruvic transaminase 2)
- Gpx2 (glutathione peroxidase 2)
- Gsta3 (glutathione S-transferase alpha 3)
- Gulo (gulonolactone (L-) oxidase)
- Hadhb (hydroxyacyl-CoA dehydrogenase trifunctional multienzyme complex subunit beta)
- Hbs1l (HBS1-like translational GTPase)
- Hdc (histidine decarboxylase)
- Hibch (3-hydroxyisobutyryl-CoA hydrolase)
- Hsd17b7 (hydroxysteroid (17-beta) dehydrogenase 7)
- Hsdl2 (hydroxysteroid dehydrogenase like 2)
- Hspb1 (heat shock protein family B (small) member 1)
- Icoslg (inducible T-cell co-stimulator ligand)
- Igf2bp3 (insulin-like growth factor 2 mRNA binding protein 3)
- Il1r1 (interleukin 1 receptor type 1)
- Inmt (indolethylamine N-methyltransferase)
- Itgae (integrin subunit alpha E)
- Kif13a (kinesin family member 13A)
- Klf15 (KLF transcription factor 15)
- LOC102546432
- LOC134484068 (testis-specific gene A8 protein-like)
- Lrp3 (LDL receptor related protein 3)
- Mcrip2 (MAPK regulated co-repressor interacting protein 2)
- Me1 (malic enzyme 1)
- Mme (membrane metallo-endopeptidase)
- Nectin2 (nectin cell adhesion molecule 2)
- Nt5e (5' nucleotidase, ecto)
- P2rx5 (purinergic receptor P2X 5)
- Pdia5 (protein disulfide isomerase family A, member 5)
- Pex11a (peroxisomal biogenesis factor 11 alpha)
- Phtf1 (putative homeodomain transcription factor 1)
- Pik3c3 (phosphatidylinositol 3-kinase, catalytic subunit type 3)
- Plekhb1 (pleckstrin homology domain containing B1)
- Popdc2 (popeye domain cAMP effector 2)
- Prkaa1 (protein kinase AMP-activated catalytic subunit alpha 1)
- Pspc1 (paraspeckle component 1)
- Pxmp4 (peroxisomal membrane protein 4)
- Ripk2 (receptor-interacting serine-threonine kinase 2)
- Rnf19a (ring finger protein 19A, RBR E3 ubiquitin protein ligase)
- RT1-CE1 (RT1 class I, locus1)
- Rt1-ec2 (RT1 class Ib, locus EC2)
- Rtn4 (reticulon 4)
- Serpina7 (serpin family A member 7)
- Sh3bgrl (SH3 domain binding glutamate rich protein like)
- Slc25a15 (solute carrier family 25 member 15)
- Slc25a23 (solute carrier family 25 member 23)
- Slc29a1 (solute carrier family 29 member 1)
- Slc39a10 (solute carrier family 39 member 10)
- Slc43a1 (solute carrier family 43 member 1)
- Slco1a6 (solute carrier organic anion transporter family, member 1a6)
- Smc2 (structural maintenance of chromosomes 2)
- Snx14 (sorting nexin 14)
- Spast (spastin)
- Spin2b (spindlin family member 2B)
- Spink1 (serine peptidase inhibitor, Kazal type 1)
- Spmip11 (sperm microtubule inner protein 11)
- Ssx2ip (SSX family member 2 interacting protein)
- Stac3 (SH3 and cysteine rich domain 3)
- Tent2 (terminal nucleotidyltransferase 2)
- Timm10b (translocase of inner mitochondrial membrane 10B)
- Tmem144 (transmembrane protein 144)
- Tmem14c (transmembrane protein 14C)
- Ugt2b34l1 (UDP glucuronosyltransferase 2 family, polypeptide B34 like 1)
- Vnn1 (vanin 1)
- Vwa8 (von Willebrand factor A domain containing 8)
- Wsb1 (WD repeat and SOCS box-containing 1)
- Xiap (X-linked inhibitor of apoptosis)
- Zfp189 (zinc finger protein 189)
- Zfp512b (zinc finger protein 512B)

Gene set: 14d ASA
